# CRCGN009_HEPG2_24H:K24

Organism: Homo sapiens
Source: Harmonizome dataset Carcinogenome Chemical Perturbation Carcinogenicity Signatures
Set type: small molecule perturbation
Association: gene-small molecule perturbation associations by differential expression of gene following small molecule perturbation
Measurement: gene expression by L1000 assay

(2-chloroethyl)trimethylammonium chloride 1.27 um perturbation at 24 h in HEPG2 (Carcinogenome)

Increased expression (20):
P4HA2, INPP4B, UBQLN2, C2CD2, MYLK, ADRB2, IKZF1, RELB, PPARG, CRTAP, CBR1, LCN2, LPAR2, PMM2, MAP7, TIAM1, CYCS, CRK, CEMIP2, ADAM10

Decreased expression (40):
TLR4 HERPUD1 LDHD SLC7A5 OXA1L TARBP1 CDKN1B DNAJA3 PKIG FGFR4 IARS2 PCNA HMGCS1 UBE3C CNDP2 MAP4K4 NGB LOC124907782 CENPO CYP2W1 TUT1 HEATR1 SSTR5 NRIP1 ZFR2
OSBPL11 HTR6 DAGLA CAPN15 SCCPDH PRDM12 PKD1 MAFK POU3F4 HUNK SORBS1 NHERF2 ASMT WRNIP1 STEAP1B
